Organism: Homo sapiens
Source: Harmonizome dataset NIBR DRUG-seq U2OS MoA Box Gene Expression Profiles
Set type: drug perturbation
Association: gene-drug perturbation associations by differential expression of gene following drug perturbation
Measurement: gene expression by RNA-seq

Increased expression (2):
SCN4A, RHOJ

Decreased expression (4):
GOSR2, CCNO, BMPR2, CALD1

Gene set: AB-72-EP76_0.01uM
Dose=0.01uM, Prinaberel, Estrogen Receptor (ER) beta Agonists targeting ESR2 (Novartis, 656954)
Link: https://pubchem.ncbi.nlm.nih.gov/compound/656954
